SA-1944378
Homo sapiens, Enrichr library LINCS L1000 Chem Pert Consensus Sigs

Set type: genes differentially expressed after treatment with a drug or compound
Resource: https://maayanlab.cloud/sigcom-lincs/#/Download

Up-regulated or higher (247):
MS4A3, FUS, IL1B, AZU1, SERPINB4, JTB, UGP2, LMCD1, FMO3, TSPAN12, PON1, SLC2A2, ZNF395, ZNF589, CHAC1, SDC2, CHEK1, TNS3, PMEL, TWIST1, IDI1, ABHD4, ANP32A, ALB, PRKAR1A,
DLK1, SAMD4A, CDCA4, VLDLR, FARP1, CERS2, CSF3R, FGL1, CSRP2, CXCL1, CD96, HLA-F, ADK, SERPINF1, NAV2, NHERF1, PLCB1, CADPS2, ADGRL2, BHMT, CLDN6, CCL20, CXCL6, CBS, TXNDC9,
SNX7, CPB2, AHSG, GCHFR, IRAK3, SERPINC1, CARHSP1, CTSK, RFNG, NUCKS1, FASN, CST7, IL17RB, UBE2G2, STON1, SESN1, PDHB, BEX1, TENT4A, NDN, SLC7A5, KCNK12, IRS2, C5, TDG,
RADX, COCH, NR2F6, CSF2RB, ANGPTL3, COL9A2, FBXO11, ARG1, LEPROT, CAMP, PITPNC1, LTA4H, POLE3, MPO, XYLT1, SC5D, TCEAL2, IKZF1, HMGCS1, FDPS, CXCL3, PON3, CYP2E1, TPSB2, PEG10,
SMYD2, TOR1A, ACTA1, F9, UGT2B4, SGPL1, FAR2, TPSAB1, APCS, MMP10, ST6GAL1, MYO1F, INSR, RHOB, GPC4, CPB1, GC, RNF130, FOXN3, DIO1, EFHD1, TTN, PRKD3, EPS15L1, NASP,
HLA-E, CYP3A7, SLC38A4, SERPINA6, CD9, HLF, AKT3, AFM, NSL1, DEK, COG2, SUSD5, CHMP4A, WFDC2, MDH1, PLPP3, INHBE, SEMA4C, ABL1, FXYD6, FGA, CISD1, ADCY9, PXDN, ATXN7L3B,
IL1RAP, CYC1, UBE2C, HNRNPA1, IDH2, ATP6V1G1, CEACAM8, PTPN7, CNN3, PIK3CD, DCT, B4GALT5, MSMB, SERPINB3, PLG, CEP57, PACSIN2, TYRP1, ICAM1, CYP2A6, TTC9, CFHR2, RAD23B, OGDHL, MSMO1,
CYP4F3, SORL1, SV2A, ADH1A, ATP2B2, FLG, GALNT14, PDZK1, CHP1, LECT2, DCXR, G0S2, SRSF1, BPHL, TLE1, IFNAR1, RPA3, KLHDC3, PIPOX, GPRC5B, MSRB1, MREG, ANXA6, TCN1, HAL,
CYP3A4, DNMT1, QPCT, SULT2A1, MBP, SLA, TNNC2, S100A12, ABAT, PLIN2, FBP1, PACSIN3, DPYS, FGG, PRG2, CTBP2, CADM1, CSNK1G2, SLC38A10, PSMB8, STUB1, ACAT2, HACD3, GNG4, PAH,
AQP9, IGFBP1, DHCR24, DNAJC9, ZDHHC6, SERBP1, SHB, CYB5A, TFPI2, MMP8, SLC25A15, CFHR4, NCF4, WT1, STK26, SMCO4, CLDN10, UBL3, PECR, BPIFA1, GNAQ, CHN1

Down-regulated or lower (246):
NUPR1, DST, CRYAB, TXN, MCUB, CLIC4, EPS8, ECI2, FCGBP, CLU, DIO2, ZYX, EBNA1BP2, EGR1, LGALS4, TYMS, DCN, KLF5, PRKAR2B, CAVIN1, KRT17, DUSP5, CARD10, IL13RA2, DUSP4,
TWSG1, CTSL, AREG, MMP7, S100A6, REEP1, MS4A4A, AVL9, STX1A, ADAMTS1, E2F2, MT1G, SAT1, SCG5, PARP2, MT1M, AZGP1, ANXA1, RTN1, TM4SF1, IL6ST, TOB1, CDC25B, SFN, MT1E,
MT2A, SERPINB5, AOC1, TSC22D2, FRZB, ATMIN, ADIPOQ, SKAP2, TCAF1, CDH17, AKR1B10, ADIRF, SFRP1, TSPAN6, PRDX2, CALD1, SFRP4, PLA2G12A, TCF4, CXCL14, RABEP2, SELENOP, NADK, CEACAM5, GPRC5A,
IFI30, COL14A1, CFD, CLIC2, TPPP3, LMO2, DKK3, PPA1, PHLDA2, FTL, PROS1, ODC1, GPC1, LGALS3, CNOT4, IGFBP6, IGFBP5, F2RL1, DSP, CASP4, ZNF586, CD99, IFI44L, TSPAN5, FKBP9,
RPS4Y1, BCL7B, RAP1GAP2, ITGB4, PSMD2, ITGA6, SLC22A5, SOX9, MAF, ZBED2, KLHL27, SHC1, BLVRB, NT5E, IFIT3, PLXDC1, EFEMP1, ID1, MT1X, LIMA1, CCL8, FTH1, COL10A1, GPX2, F2R,
LXN, ACKR3, IFI6, CD44, AXL, C1QB, CDK5R1, ALDOA, MAP7, DLX5, SLC12A8, MAGEB2, HOXC6, LAMP5, GSTP1, RELB, DKK1, CUL4B, IGFBP2, COMP, TP63, DDIT4, HBD, CRYBG1, TOB2,
AHR, MT1HL1, MVP, AKAP12, CDK19, APOD, RNF11, C1QA, RARRES1, EDNRA, SLC26A3, TFPI, PDZRN3, MSX1, CCNG2, MT1H, NNMT, PERP, NDUFC1, TIPARP, MSLN, ITPRID2, CCNA1, CDH5, PLAAT4,
MAST2, FKBP5, F13A1, CDS1, PROCR, STOM, TSC22D1, VWF, CAPZA2, CYP1B1, PHTF2, MGP, RAB40B, EPHA3, HMOX1, SYNM, ZNF430, SORBS1, CD36, DMBT1, MAP3K5, TARP, PLA2G2A, EPCAM, SLC1A3,
ABCB6, TRIM16, TBL2, CD163, RGS10, SEL1L3, LSM5, DNASE1L1, EIF1AY, REG1A, LDOC1, EMP1, SMARCA5, HK2, VSIG4, ANO1, MTERF3, CSRP1, ISG20, SRGN, ADM, ATP2B1, PDE1A, DBN1, PRSS3,
FLNA, MALL, DCLK1, IFT57, CXCL10, MAB21L2, OLA1, MSN, GDF15, PLA2G15, AQP1, SCD5, DOK5, MTUS1, MYOF, SLC30A1, SLC6A8, KCNN4, NRCAM, NTRK2, TMSB15A
